H1N1 influenza virus (pandemic strain, KY/136)_human_primary lung bronchial epithelial cells_GDS4855_microbe:121
Homo sapiens, Enrichr library Microbe Perturbations from GEO

Study: GDS4855
Set type: genes differentially expressed after infection
Resource: http://www.ncbi.nlm.nih.gov/geo/

Up-regulated or higher (294):
ACE2, ACP2, ACSL1, ACTB, ADAR, ADM, AGR2, AIM2, AMOTL2, ANXA10, ANXA3, APOBEC3A, APOD, APOL1, AQP5, ARL14, ARRDC3, ASS1, ATF4, ATP1B1, AVPI1, BATF2, BCL2A1, BIRC3, BRIP1,
BST2, BTN3A2, C1orf116, C6orf62, CAPG, CARD16, CASP1, CASP7, CCL20, CCNA1, CD164, CD38, CD47, CD55, CDH3, CEACAM1, CEACAM5, CEACAM6, CEBPB, CEBPD, CFB, CFHR1, CHMP5, CLCA4, CLDN7,
CLIC1, CMPK2, CNP, COXFA4L3, CSTB, CTSL, CTSS, CX3CL1, CXCL10, CXCL11, CXCL16, CXCL17, CXCL8, DDIT3, DDX60, DDX60L, DEFB1, DHRS9, DKK1, DNAJB11, DTX3L, DUOX2, DUOXA2, DUSP5, DYNLT1,
ELOVL7, EMP1, EPSTI1, F3, FBXO6, FGFBP1, FKBP1B, FMR1, FOXC1, GABRP, GBP1, GBP3, GCA, GCH1, GCNT3, GDF15, GLRX, GMPR, GPRC5A, GRN, GSTO1, H2AC14, H2AC19, H2AC6, H2AC7,
H2BC10, H2BC12, H2BC12L, H2BC21, H2BC4, H2BC5, H2BC6, H2BC7, H2BC9, H3-3B, HCP5, HERC5, HK2, HLA-A, HLA-B, HLA-C, HLA-E, HLA-F, HLA-G, HLA-J, HTR2B, ID1, IDO1, IER2, IER3,
IER5, IFI16, IFI27, IFI30, IFI35, IFI44, IFI44L, IFI6, IFIH1, IFIT1, IFIT2, IFIT3, IFITM1, IFITM2, IFITM3, IFNL2, IFNL3, IGFBP3, IGFBP6, IL1RN, IMPA1, IRF1, IRF7, IRF9, ISG15,
ISG20, ITM2B, JUNB, KLF6, KLK10, KRT17, KRT23, KRT24, KRT6A, KRT6B, KRT6C, LAMP3, LAP3, LGALS3BP, LGMN, LIPA, LMO2, LOC100506979, LOC100507025, LSR, LY6E, MAFF, MALL, MARCKSL1, MDK,
MMP13, MT1E, MT1F, MT1H, MT1HL1, MT1X, MT2A, MUC13, MUC15, MX1, MX2, MXD1, MYD88, MYL12A, NCOA7, NFKBIA, NMI, NT5C3A, NUPR1, OAS1, OAS2, OAS3, OASL, OPTN, PARP12,
PARP9, PCBP1, PDP1, PDZK1IP1, PGAM1, PHACTR4, PLAAT2, PLAAT4, PLAC8, PLSCR1, PMAIP1, PNPT1, PPA1, PSMA4, PSMA6, PSMB10, PSMB8, PSMB9, PSME1, PSME2, PTTG1IP, RAB5IF, RABAC1, RIGI, RND3,
RNF114, RNF13, RNF149, RSAD2, RTP4, S100A14, S100A16, S100A9, S100P, SAA2, SAA4, SAMD9, SAMD9L, SAT1, SCARB2, SCO2, SDCBP2, SECTM1, SERPINB1, SERPINB2, SERPING1, SFN, SGK1, SHFL, SLC16A4,
SLC6A14, SNX6, SP110, SPRR1A, SPRR1B, SPRR2B, SPRR3, SQOR, STARD4, STAT1, TAP1, TDRD7, TENT5A, TGM1, THEMIS2, TIMP1, TLR2, TLR3, TMBIM1, TMEM140, TMEM50A, TMPRSS4, TMSB10, TNFRSF12A, TNFSF10,
TNFSF13B, TOR1B, TRIB2, TRIM21, TRIM22, TRIM38, TRIM5, TSPAN13, TXNIP, UBC, UBE2L6, UBQLN2, UGCG, USP18, WARS1, WFDC21P, XAF1, ZFP36, ZNFX1

Down-regulated or lower (306):
RPS17, GSTP1, C7orf57, HSP90AA1, RPS13, CETN2, DYNLRB2, MT-CO2, H2AZ1, RPL14, ATP5F1A, NACA4P, ERMP1, LGALS7B, RPS14P3, COX6C, UQCRQ, GGCT, HNRNPA1L2, SPA17, DAPL1, RPS24, DYNLL1, YWHAQ, OAT,
MT-ND3, MORN2, BTF3, SPMIP6, GON7, PFDN5, GABARAP, ATP5F1B, EPCAM, RPL23A, PROM1, LOC101927416, RTRAF, OAZ1, RPS2, TOP2B, SRI, PTGES3, RPL36A, ADH7, MT-CO1, SCGB3A1, CHST9, RPS23, SLC25A3,
CYP4B1, EEF1G, H3P6, AGR3, TPPP3, HSPA1B, RPL27, NDUFB5, DSP, SCGB1A1, YBX1, HNRNPA1, RPL29, PRDX1, RPL32, RPL27A, LAPTM4B, MIF, EBPL, RPS7, RPL39, MT-ND2, RPL13, TKT, LRP11,
TXN, BORCS7, TMEM190, PABPC1, KTN1, NDUFAB1, CCT2, RPL21, FAM229B, ATP5ME, APEX1, SNRPD2, TMEM231, IARS2, ARPC1B, NDUFS5, SAXO2, MSMB, RPL11, RPS21, CALM1, RPLP1, HINT1, RSPH9, TUBA1C,
RPL22, SPCS1, HSPA1A, ENO1, RPL7, FAU, TMEM14B, FTH1, MRPS24, DSTN, TUBA1A, RPL10A, BEX3, NSA2, TPT1, FAM81B, DBI, OST4, MRPL3, TSTD1, QARS, HSP90AB1, HSPH1, RPL12, CRIP1,
CCN2, ALDH9A1, RPS18, MAGED1, RPL6, SRP9, DAW1, TBCA, RPL3, HMGN3, RPS9, HMGB1, TUBB4B, DYNLT2B, COX7A2, NQO1, MORN5, EIF3E, CXCL6, LTA4H, RPL7A, EP300-AS1, ABLIM1, KRT5, COXFA4,
RPL5, PFN2, CFAP95, C12orf75, RPL8, AKAP14, RPL19, SOD1, PSENEN, HSPE1, RPS4X, PIGR, TUBA1B, HADHB, RSPH1, LDHB, RPS16, TMEM14A, CYB5A, RUVBL1, RPL23, ATP5MK, ALDH2, MT-ATP6, TMT1A,
MNS1, CCDC74B, HOATZ, GAPDH, RPS8, MORF4, CIB1, RPL4, SERPINB3, TSPAN1, AKR7A2, PRDX5, CFAP263, RPLP0, TTC3, RPS11, PNMA1, CAPS, GSTA1, EIF3CL, MT-ND4, RPS3A, FAM216B, FABP5, ADH1C,
CIMIP1, RPLP0P6, TALDO1, RUVBL2, EIF3D, SPAG6, SLC25A5, TOMM20, TUBB3, SARAF, PABPC3, RPL30, SCP2, EEF1A1, ALCAM, EEF2, PARK7, ALDH1A1, PIERCE1, BPIFA1, ATP5PF, ATP5PB, RPS4Y1, KRT4, EIF3H,
HACD3, NDUFA1, GPNMB, BPIFB1, MT-CO3, NET1, NDUFB9, LOC100506777, RPS5, ATP5MG, MORF4L1, RPL34, GET1, NACA, SLC25A6, ST13, UGDH, RPL9, UCP2, TSPAN6, CD24, EIF3L, FZD6, KRT15, COX7C,
RPS27, HSPA8, CAPSL, RPS20, PHB2, RPS26, FAM174A, CRNDE, PABPC4, RACK1, RPL31, PTMA, UQCRH, ANXA8, ALDH3A1, SNTN, RPS29, NME5, RPL15, DCAF6, ATP5IF1, FTL, HSPB1, TMA7, RPS3,
CFAP300, RPL35, UFC1, CCT3, GPD1L, RPL41, BASP1, SPATA18, RPS25, CIMAP3, RPL18AP3, RPL26, RPL13A, NPM1, RPSA, NAP1L1, RPL17, CHCHD2, NARS1, RPL13AP6, GPX4, WDR54, EEF1B2, RPS6, AKR1C3,
TRMT112, CIMIP2B, SERINC5, ITGAV, IFI27L2, ROPN1L
